# LYAR

Organism: Homo sapiens
Source: Harmonizome dataset LINCS L1000 CMAP CRISPR Knockout Consensus Signatures
Set type: gene perturbation
Association: gene-gene associations by differential expression of gene A following perturbation of gene B
Measurement: gene expression by L1000 assay

Ly1 antibody reactive.  (NCBI Entrez Gene Database, 55646)

Increased expression (248):
CSTA, LTF, KRT15, KRT5, GABRP, KRT14, MSMB, CYP1B1, TACSTD2, RRAGA, ALOX5, JAG1, STC2, KRT17, NIBAN1, COCH, VEGFA, TCN1, TNFSF10, TRIB2, NKX3-1, COPS7A, KRT13, DEFA4, WASHC4,
CSRP3, SLC6A14, FXYD3, GSAP, IL1RN, CNN3, ALCAM, CEACAM8, SERPINA1, MUC5AC, S100P, TRIM29, SERPINB5, RGS4, DMTF1, CDKN2A, CMAHP, GALNT1, SCGB1A1, HCRT, MS4A3, KRT6A, PRKCA, CDK14, TGFA,
MMP8, RPS4Y1, MET, STATH, SOX9, ZNF395, MAGEA3, CHI3L2, CD9, ASNS, H2BC5, PKP1, NUPR1, GADD45A, ADH1B, CYBB, MMP7, PHB2, ODC1, ATXN10, BAMBI, COG7, SMG7, NCF2, TIMM22,
CAV2, SLC16A1, SCPEP1, ALOX15B, IDO1, CEBPB, SLC6A8, PLBD1, FMO3, ACP3, MMP1, ANPEP, PPP1R3C, CYP4B1, LGALS3, ANXA1, MME, ORM1, M6PR, TPSAB1, WFDC2, GSDME, AKR1C2, SNAI2, H1-0,
PDE8B, PRAME, KDM5D, ENAH, OPN3, MRPL40, MLF2, CXCL13, TMEM158, PEA15, PFN2, ANO1, CCK, GNE, MS4A1, BRCA1, CAV1, GALC, FGR, PLXNA1, GCLC, EPHA2, ELF5, KCTD12, SERPINB2,
CUX2, MNDA, CLEC10A, PDGFC, ADORA2B, MT1E, SOX10, MMP9, NARS1, ANXA3, PYGB, MAFB, COBL, ARG1, BPI, CTNND1, SPTBN1, DNAJA3, WDR7, NECAP1, SLC2A1, WARS1, CCL20, CD1E, PHLDA1,
TBC1D9, SUPV3L1, CTBS, NUP50, CETN2, HNMT, IFT46, CD38, AKAP12, HLA-DOB, RELB, PLK2, GRWD1, SNX10, RPS6KA2, ITGAM, ARHGEF2, IKBKE, FABP4, ZBTB16, FKBP1A, STXBP6, PRTN3, EIF1AY, CX3CL1,
F5, P2RY13, DCBLD2, CPA4, SMURF2, FMO2, ITGA3, C14orf132, NUDT4, NCF1C, TARBP1, DDX47, FAM234B, SHQ1, BIK, ELANE, FAIM2, P3H2, TP63, ANXA4, POSTN, DMXL2, ARHGEF6, PTK2B, KYNU,
SH3BGRL, NDRG2, NAV3, SLPI, EEF1AKMT3, MTMR2, FERRY3, MT1M, KLHDC10, APOBEC3G, ATXN7L3B, SH2B3, CYP1A1, APOL1, AHSP, BAZ1A, NQO1, NCOA3, CDC42SE1, SLC14A1, LPAR6, DENND4B, ATP2B2, S100A12, NETO2,
MBOAT2, R3HDM2, TGM2, IPO13, TMEM268, CNOT4, PIP4K2C, FHIT, TTC3, SDC4, CRYBG1, IFI16, ANXA10, PRR16, KLK3, LARP6, RALB, HSPH1, TGFBR2, SLC22A3, GPNMB, CLEC4A, ALDH3A1

Decreased expression (250):
MAP7, CXCL14, PTGS2, IFITM1, HOPX, SPINK2, IMPA2, DACH1, HOXC6, ISG15, AKAP8, IFIT1, CGA, PDGFD, SDC2, BST2, GREM1, DNAJC12, ARID4A, INSM1, XPO7, CRIP1, PCSK1, QPRT, PLA2G2A,
SPON1, COMP, PCK1, SLC16A6, SST, TXNDC9, TCIM, KRT20, SCG5, LAMP5, PDGFRL, STXBP2, ENPP1, CD99, ACOX2, MX1, EVA1B, CHGB, MAB21L2, FABP1, FAM30A, MTUS1, KLHL23, PTCH1, F2R,
TAC1, FBLN5, TSPAN12, ABCB1, SLC26A2, CDCA4, ESR1, LMO2, KCNE4, AMACR, MSX1, SEPTIN10, PCP4, ISYNA1, SNAP25, TCEAL9, GAS1, TSPAN13, ADAMTS1, SERPINI1, SEL1L3, LGALS1, TFF1, CCND1, PDLIM3,
PEG3, PLXNC1, EFHD1, CACNB2, RBPMS, TXN, MXRA8, SELENOP, CLTB, RAB25, LY6E, DCPH1, IFI6, COL18A1, CLU, TFF3, CHN2, PAX6, STMN2, LGR4, ALDH7A1, IL13RA2, GCH1, GSTM3, ECI2,
TMEM176B, NINJ2, FGFR1, MFAP5, NAT1, JUND, REEP1, ADGRG6, CXADR, KLF6, MFAP2, PCSK1N, MAP3K5, OLFM1, CLIC5, NR1D2, SERPINB6, MEN1, ACKR3, CDKN1C, PHACTR2, ID4, SLC26A3, CARHSP1, TGFBR3,
STAT3, ST6GALNAC5, EXPH5, DSG1, HERC5, PTGIS, SLC39A4, MXD4, HLA-C, UGT2B17, PCLAF, LRRFIP1, IFITM2, CLDN3, AKR7A3, RASA4, PDLIM2, AMDHD2, PSD3, LPCAT1, BEX4, DDAH2, HEBP2, PBX3, LAMA2,
HIP1, S100A7, PROM1, GAL, CST6, RCAN2, CASP10, PRELID3B, LPAR1, HEPH, SEMA4D, CEBPA, SLC1A1, SERPINE2, SREBF1, HACL2, C1QTNF3, ESRP1, SGCG, TWSG1, PUF60, PIM1, FSTL1, REG3A, SPINT1,
EPHB2, INPP5A, TYRP1, RAPSN, NSG1, LOC283683, TACC3, CPT1A, CYBA, JPT1, ABAT, MGLL, CDHR5, ZNF586, CPVL, PXDN, NR4A2, CFH, MMP3, GPA33, CLCA1, ASS1, MAPK13, IL11RA, CD320,
TTC39A, PDHX, APLP1, CCNG2, FARP1, SPRY4, CEMIP2, TLE2, IFI27, SLC52A2, CRIP2, FRZB, SEMA3B, KLK5, ADCY9, LAMB1, HSPA2, SIGIRR, CRABP2, FBLN2, ACE2, SLC75A1, MACROH2A1, FGFR3, PPP2R5C,
PDGFRA, HSD17B8, PTPN13, MEP1A, TMEM204, PCCA, PDE10A, MBL2, EIF4EBP1, STK3, SPON2, LIMCH1, KPNA2, EDN3, NVL, FHOD1, CYB5R2, CNR1, DDX60, FNBP1, NYNRIN, HMGB3, MALL, SLURP1, SGCE

Link: https://ncbi.nlm.nih.gov/gene/55646
